Organism: Homo sapiens
Source: Harmonizome dataset Tahoe Therapeutics Tahoe 100M Perturbation Atlas
Set type: drug perturbation
Association: gene-drug perturbation associations by differential expression of gene following drug perturbation
Measurement: gene expression by RNA-seq

Increased expression (100):
- AKAP12 (A-kinase anchoring protein 12)
- ZEB2 (zinc finger E-box binding homeobox 2)
- HIPK2 (homeodomain interacting protein kinase 2)
- MAP4K4 (mitogen-activated protein kinase kinase kinase kinase 4)
- FN1 (fibronectin 1)
- LHFPL2 (LHFPL tetraspan subfamily member 2)
- CD55 (CD55 molecule (Cromer blood group))
- ANKRD28 (ankyrin repeat domain 28)
- ABCA1 (ATP binding cassette subfamily A member 1)
- SMAD3 (SMAD family member 3)
- ADD3 (adducin 3)
- TANC2 (tetratricopeptide repeat, ankyrin repeat and coiled-coil containing 2)
- RUNX2 (RUNX family transcription factor 2)
- PELI1 (pellino E3 ubiquitin protein ligase 1)
- ITGA2 (integrin subunit alpha 2)
- ITPR1 (inositol 1,4,5-trisphosphate receptor type 1)
- NRP1 (neuropilin 1)
- NTN4 (netrin 4)
- ARHGAP5 (Rho GTPase activating protein 5)
- DST (dystonin)
- AOPEP (aminopeptidase O (putative))
- SIK3 (SIK family kinase 3)
- ELL2 (elongation factor for RNA polymerase II 2)
- GPAT3 (glycerol-3-phosphate acyltransferase 3)
- AHNAK (AHNAK nucleoprotein)
- WWTR1 (WW domain containing transcription regulator 1)
- NR3C1 (nuclear receptor subfamily 3 group C member 1)
- ITGAV (integrin subunit alpha V)
- ABTB2 (ankyrin repeat and BTB domain containing 2)
- SLC7A2 (solute carrier family 7 member 2)
- DIP2C (DIP2 acetate--CoA ligase C (putative))
- MACF1 (microtubule actin crosslinking factor 1)
- PMEPA1 (prostate transmembrane protein, androgen induced 1)
- GAREM1 (GRB2 associated regulator of MAPK1 subtype 1)
- RAD51B (RAD51 paralog B)
- RNF144A (ring finger protein 144A)
- ADAMTS14 (ADAM metallopeptidase with thrombospondin type 1 motif 14)
- DPYSL3 (dihydropyrimidinase like 3)
- IRAK2 (interleukin 1 receptor associated kinase 2)
- VEGFA (vascular endothelial growth factor A)
- RAB27B (RAB27B, member RAS oncogene family)
- SYAP1 (synapse associated protein 1)
- MAP1B (microtubule associated protein 1B)
- GPCPD1 (glycerophosphocholine phosphodiesterase 1)
- MCL1 (MCL1 apoptosis regulator, BCL2 family member)
- RBMS1 (RNA binding motif single stranded interacting protein 1)
- ESYT2 (extended synaptotagmin 2)
- EZR (ezrin)
- KLF7 (KLF transcription factor 7)
- GLCCI1 (glucocorticoid induced 1)
- LAMA4 (laminin subunit alpha 4)
- NPC1 (NPC intracellular cholesterol transporter 1)
- SPRED2 (sprouty related EVH1 domain containing 2)
- IL1R1 (interleukin 1 receptor type 1)
- ATP2B4 (ATPase plasma membrane Ca2+ transporting 4)
- ANKH (ANKH inorganic pyrophosphate transport regulator)
- SYNJ2 (synaptojanin 2)
- HAS2 (hyaluronan synthase 2)
- FKBP5 (FKBP prolyl isomerase 5)
- PPFIBP1 (PPFIB scaffold protein 1)
- RGS17 (regulator of G protein signaling 17)
- ATP2B1 (ATPase plasma membrane Ca2+ transporting 1)
- STK38L (serine/threonine kinase 38 like)
- PTPRM (protein tyrosine phosphatase receptor type M)
- IMMP2L (inner mitochondrial membrane peptidase subunit 2)
- EPS8 (EGFR pathway substrate 8, signaling adaptor)
- SVIL (supervillin)
- CD58 (CD58 molecule)
- TMEM164 (transmembrane protein 164)
- KIF13B (kinesin family member 13B)
- MYH9 (myosin heavy chain 9)
- VEGFC (vascular endothelial growth factor C)
- SPRED1 (sprouty related EVH1 domain containing 1)
- FTH1 (ferritin heavy chain 1)
- WLS (Wnt ligand secretion mediator)
- MMAB (metabolism of cobalamin associated B)
- ATP13A3 (ATPase 13A3)
- PRSS23 (serine protease 23)
- TMEM163 (transmembrane protein 163)
- ITPR3 (inositol 1,4,5-trisphosphate receptor type 3)
- RNF145 (ring finger protein 145)
- FAM13A (family with sequence similarity 13 member A)
- TENT5A (terminal nucleotidyltransferase 5A)
- UBE2E1 (ubiquitin conjugating enzyme E2 E1)
- DNMBP (dynamin binding protein)
- SYT1 (synaptotagmin 1)
- RAPGEF2 (Rap guanine nucleotide exchange factor 2)
- AFF1 (ALF transcription elongation factor 1)
- MLPH (melanophilin)
- HS2ST1 (heparan sulfate 2-O-sulfotransferase 1)
- FHL2 (four and a half LIM domains 2)
- NCOR2 (nuclear receptor corepressor 2)
- ARID5B (AT-rich interaction domain 5B)
- AFDN (afadin, adherens junction formation factor)
- PCMTD2 (protein-L-isoaspartate (D-aspartate) O-methyltransferase domain containing 2)
- C1D (C1D nuclear receptor corepressor)
- TGFBR2 (transforming growth factor beta receptor 2)
- RHCG (Rh family C glycoprotein)
- CCDC68 (coiled-coil domain containing 68)
- RPS6KA3 (ribosomal protein S6 kinase A3)

Decreased expression (100):
CXCL8, VIM, GAPDH, PDE4D, SDK1, HSP90B1, NRG1, PTGS2, STC1, CDH13, TMSB10, IGFBP3, RBMS3, AGAP1, MTSS1, RABGEF1, HSPA5, TFPI2, UBC, USP34, PTMA, NCOA7, RAB1A, NDRG1, MT2A,
CACNA2D3, GOLGA4, HSP90AB1, HDLBP, SEC31A, ATG7, IER3, FRMD4A, TPT1, GPRC5A, PDIA3, EFNA5, FNDC3B, TAS2R14, RPS8, CAMK1D, EIF1, P4HB, DPYD, NEDD4L, MKLN1, EFCAB13, SRGAP1, BTG1, NAP1L1,
SOD2, APBB2, RPLP1, CANX, ASCC3, CALU, DLG1, RBPJ, MSRB3, RPL23, MAML3, TMEM263, SLC5A3, RPL31, RAP1B, RPS24, CDK14, RPS6, PLOD2, TM4SF1, EGFR, RPS12, ZNF804A, IFI6, B2M,
GALNT18, SP100, DIAPH2, ZSWIM6, RPS19, PKM, NAV3, DNER, HM13, BRIP1, NLK, NUMB, RPL34, EXT1, RPS25, ADAMTS6, NFKBIZ, LMAN1, CYP51A1, RPL12, GPC6, TRPS1, TMSB4X, GNAS, MARCKS

Gene list: Gallic acid_NCI-H1792
Gallic acid perturbation in NCI-H1792 cell line (Tahoe Therapeutics)
